# BRD-A45498368_WYE-125132_MCF10A_3_h_0.37_um

Organism: Homo sapiens
Source: Harmonizome dataset LINCS L1000 CMAP Signatures of Differentially Expressed Genes for Small Molecules
Set type: small molecule perturbation
Association: gene-small molecule associations by differential expression of gene following small molecule perturbation
Measurement: gene expression by L1000 assay

Increased expression (81):
1060P11.3, ADH1B, ADH1C, AHNAK, ALCAM, ANGPT1, ANK3, ANXA1, APOD, ATP8A1, AUTS2, AZGP1, BASP1, BNIP3L, CAV2, CCK, CCNG2, CD24, CD36, CD52, CD59, CFD, CFH, CHRDL1, CLU,
CPVL, CRYAB, CXCL12, CYB5A, CYTH1, DKK1, DMD, DSP, EFEMP1, EFNA1, EGFR, ETNPPL, FBN1, FGF13, GNG11, GPX3, GPX4, HBP1, HLA-DPA1, HLA-DPB1, HLA-DQA1, HMGB2, HOPX, IGF1R, IGFBP6,
IGFBP7, KIF14, KLF2, KLF6, KRT14, KRT18, KRT7, LIMCH1, MAF, MAP2K5, MAP7, MET, NAV2, NEFH, NR3C1, PERP, PLA2G2A, PLS3, PTGDS, RARRES1, S100A10, SPARCL1, SYNE2, TAGLN2, TARP,
TFPI, TM4SF1, TSC22D3, TSPAN8, TXNIP, ZIC1

Decreased expression (23):
CASP10, PI3, SOBP, GPRASP1, HSPH1, KLK10, NUP58, SPR, LEF1, ITFG1, SPAG4, HSPA1A, MZB1, CITED1, CCL20, RNF144A, CDC25A, SERPINB9, ZBED2, WT1, CDKN2A, MUC5B, LCN2
